Organism: Homo sapiens
Source: Harmonizome dataset Tahoe Therapeutics Tahoe 100M Perturbation Atlas
Set type: drug perturbation
Association: gene-drug perturbation associations by differential expression of gene following drug perturbation
Measurement: gene expression by RNA-seq

Increased expression (100):
HSPA5 EREG MDM2 FAM13A MED13L WAC GOLGA4 PABPC1 TXNIP P4HA1 PPP2R2A EPS8 RAB1A ITGA6 GSK3B UBA6 KDM6A RBPJ MACF1 ZFAND3 RNF145 AREG NDRG1 KMT2E PICALM
PUM2 VEGFA OGA GFPT1 RAB3GAP1 TNFRSF10B ESYT2 TFG ANKRD11 EEF1A1 KRT18 DSCAM HSP90AB1 RBM39 FHIP1A CNOT1 RREB1 VMP1 YTHDC1 EEF2 SETD5 PSME4 ADAM17 SPAG9 RAP1B
CCNY FAT1 MXD1 COPA ITPRID2 NUP58 MGAT5 UBE2H FBXW7 YME1L1 MYH9 BIRC6 ZMYM2 RAB6A PARD3 MMAB GARS1 HNRNPA2B1 LMO7 FNDC3B MBNL2 SEC31A USP3 SLC35A3 HELZ
HUWE1 HSPA9 IARS1 CSDE1 MED13 HSD17B12 MARCHF6 DDIT4 ESRP1 ARIH1 GPCPD1 SLC7A11 TPM3 WDR43 SEC23A COG5 STRN3 NCKAP1 KDM3A ERO1A CCNL1 PTBP3 TRA2A KMT2C NCOR1

Decreased expression (100):
- GAPDH (glyceraldehyde-3-phosphate dehydrogenase)
- TMSB10 (thymosin beta 10)
- HSP90AA1 (heat shock protein 90 alpha family class A member 1)
- NPSR1 (neuropeptide S receptor 1)
- RPLP1 (ribosomal protein lateral stalk subunit P1)
- RPS6 (ribosomal protein S6)
- ATP1B1 (ATPase Na+/K+ transporting subunit beta 1)
- SLC12A2 (solute carrier family 12 member 2)
- FTL (ferritin light chain)
- ALCAM (activated leukocyte cell adhesion molecule)
- NALF1 (NALCN channel auxiliary factor 1)
- RPS19 (ribosomal protein S19)
- RPL36 (ribosomal protein L36)
- CCND1 (cyclin D1)
- RPL35A (ribosomal protein L35a)
- ACTG1 (actin gamma 1)
- MT2A (metallothionein 2A)
- RPS8 (ribosomal protein S8)
- RPLP2 (ribosomal protein lateral stalk subunit P2)
- CALM1 (calmodulin 1)
- HSPD1 (heat shock protein family D (Hsp60) member 1)
- PDE4D (phosphodiesterase 4D)
- ONECUT3 (one cut homeobox 3)
- RPL34 (ribosomal protein L34)
- FHIT (fragile histidine triad diadenosine triphosphatase)
- RPL12 (ribosomal protein L12)
- TPT1 (tumor protein, translationally-controlled 1)
- RPS24 (ribosomal protein S24)
- EZR (ezrin)
- RPL32 (ribosomal protein L32)
- HMGB1 (high mobility group box 1)
- RPL37A (ribosomal protein L37a)
- S100A10 (S100 calcium binding protein A10)
- CEMIP (cell migration inducing hyaluronidase 1)
- RPS29 (ribosomal protein S29)
- LOC112694756 (uncharaterized LOC112694756)
- RPL31 (ribosomal protein L31)
- RPL28 (ribosomal protein L28)
- RPS23 (ribosomal protein S23)
- RPL9 (ribosomal protein L9)
- AGR2 (anterior gradient 2, protein disulphide isomerase family member)
- RPS25 (ribosomal protein S25)
- TNS4 (tensin 4)
- EIF4G3 (eukaryotic translation initiation factor 4 gamma 3)
- ZBTB20 (zinc finger and BTB domain containing 20)
- IMMP2L (inner mitochondrial membrane peptidase subunit 2)
- CADPS (calcium dependent secretion activator)
- S100A6 (S100 calcium binding protein A6)
- RPL30 (ribosomal protein L30)
- RPL38 (ribosomal protein L38)
- PKM (pyruvate kinase M1/2)
- RPL26 (ribosomal protein L26)
- VDAC1 (voltage dependent anion channel 1)
- RPL13A (ribosomal protein L13a)
- EIF5B (eukaryotic translation initiation factor 5B)
- RPL11 (ribosomal protein L11)
- RAD51B (RAD51 paralog B)
- RPL19 (ribosomal protein L19)
- RPS27A (ribosomal protein S27a)
- RPL23 (ribosomal protein L23)
- SMYD3 (SET and MYND domain containing 3)
- RPL7A (ribosomal protein L7a)
- RPS27 (ribosomal protein S27)
- RPL37 (ribosomal protein L37)
- TUBB4B (tubulin beta 4B class IVb)
- CD55 (CD55 molecule (Cromer blood group))
- CD44 (CD44 molecule (IN blood group))
- EGR1 (early growth response 1)
- RPS16 (ribosomal protein S16)
- RPS20 (ribosomal protein S20)
- RPL27A (ribosomal protein L27a)
- MAML3 (mastermind like transcriptional coactivator 3)
- ERC2 (ELKS/RAB6-interacting/CAST family member 2)
- PKP4 (plakophilin 4)
- RPL4 (ribosomal protein L4)
- GCC2 (GRIP and coiled-coil domain containing 2)
- YWHAB (tyrosine 3-monooxygenase/tryptophan 5-monooxygenase activation protein beta)
- ANK3 (ankyrin 3)
- RPLP0 (ribosomal protein lateral stalk subunit P0)
- SYNE2 (spectrin repeat containing nuclear envelope protein 2)
- RPL5 (ribosomal protein L5)
- RPL18 (ribosomal protein L18)
- SLC35F3 (solute carrier family 35 member F3)
- TRAPPC9 (trafficking protein particle complex subunit 9)
- RPS3 (ribosomal protein S3)
- PTPRG (protein tyrosine phosphatase receptor type G)
- RPS12 (ribosomal protein S12)
- CDC42BPA (CDC42 binding protein kinase alpha)
- PTPRK (protein tyrosine phosphatase receptor type K)
- FBXL17 (F-box and leucine rich repeat protein 17)
- TPM4 (tropomyosin 4)
- ARID1B (AT-rich interaction domain 1B)
- LDHB (lactate dehydrogenase B)
- H1-0 (H1.0 linker histone)
- IER3 (immediate early response 3)
- MUC5AC (mucin 5AC, oligomeric mucus/gel-forming)
- POTEF (POTE ankyrin domain family member F)
- TSC22D1 (TSC22 domain family member 1)
- RPL35 (ribosomal protein L35)
- NRXN3 (neurexin 3)

Gene list: Aprepitant_LS 180
Aprepitant perturbation in LS 180 cell line (Tahoe Therapeutics)
